Gene set: vincristine_NCI-H2347
Species: Homo sapiens
Database: Harmonizome dataset Tahoe Therapeutics Tahoe 100M Perturbation Atlas
Description: vincristine perturbation in NCI-H2347 cell line (Tahoe Therapeutics)
Set type: drug perturbation
Association: gene-drug perturbation associations by differential expression of gene following drug perturbation
Measurement: gene expression by RNA-seq

Increased expression (100):
GAPDH, HSP90AA1, HSP90B1, LDHA, PABPC1, POTEF, HSP90AB1, ERRFI1, ITGA2, ENO1, SAMD4A, DCBLD2, KRT7, IGFBP3, RPL3, MKI67, HSPA5, RPS4X, NAV2, ALCAM, NDRG1, CENPF, RPL32, APLP2, KRT18,
VEGFA, EGR1, TACSTD2, GPRC5A, PCBP2, PLEC, FTH1, HNRNPA1, PDIA4, UBC, RPL8, HMGA1, TSC22D2, EIF4G2, AREG, FHIP1A, ZFP36L1, BRD2, RYBP, SGMS2, EEF2, YBX1, ARRDC3, PARP14, IFITM3,
PLAU, G0S2, DTNA, PLOD2, HSPA8, MYH9, HIVEP2, MSN, FAM13A, FXR1, ABTB2, RPLP0, SP100, NFKBIA, SQSTM1, TOP2A, KRT19, DDX60, MAL2, TMBIM6, ZSWIM6, EZR, HDAC9, CTNNB1, NFKB1,
NPTN, ADAM9, MANF, HDGF, MX1, RPL18, ASTN2, CALR, LOC112694756, SDC4, FTL, DEK, EEF1G, MACC1, ELF3, NAMPT, VGLL3, P4HB, GPX4, DDX60L, IFITM1, HNRNPA2B1, BNIP3L, IRF1, PDIA6

Decreased expression (100):
PTMA, RPL35A, RPS29, FN1, TPT1, LAMB3, LIMCH1, WSB1, LPP, SMURF1, NPEPPS, RPL37A, LAMC2, SLC38A1, RPL31, KMT2C, ABCA1, HLA-B, ITCH, RPS27A, RPS13, AP3B1, TUBB4B, CAVIN1, RPL9,
RAI14, FUT8, RPL38, MDM2, NF1, ARID4B, MARCHF6, SEC31A, STRN3, FBXL20, TMEM165, CEP350, RPS8, KDM5B, MYO1E, UBE2H, CNOT2, MBOAT2, HNRNPU, TUBB, ACTG1, MAP4, FBXO32, KDM3A, CD2AP,
RAB6A, HIF1A, YWHAZ, NCOA2, JMJD1C, AOPEP, CUX1, FBXO34, LMO7, BAIAP2L1, F11R, VIM, RPS24, OGA, PTPN12, TANC2, TPR, PPP6R3, NUMB, BZW1, PPP2R5E, CLTC, KPNB1, RBM25, RPL34,
B4GALT5, ZMYM2, CAB39, ZHX2, ZBTB20, BIRC6, CTNND1, H3-3B, PAN3, FNBP4, RASA2, RPS17, ANO10, RCOR1, PIK3C2A, MSI2, SLMAP, ANKHD1, ARHGAP5, UBAP1, COPB2, CDYL, RAB1A, MARK3, VEZT
